# CPC008 HT29 6H-ncgc00238427-01-10.0

Organism: Homo sapiens
Source: Enrichr library LINCS L1000 Chem Pert
Set type: genes differentially expressed after treatment with a drug or compound
Resource: https://clue.io/

Up-regulated or higher (15):
- ADAMTS2 (ADAM metallopeptidase with thrombospondin type 1 motif 2)
- ADH5 (alcohol dehydrogenase 5 (class III), chi polypeptide)
- ADM (adrenomedullin)
- AKR1C1 (aldo-keto reductase family 1 member C1)
- AMZ2 (archaelysin family metallopeptidase 2)
- AURKA (aurora kinase A)
- BABAM2 (BRISC and BRCA1 A complex member 2)
- COG7 (component of oligomeric golgi complex 7)
- EGFR (epidermal growth factor receptor)
- FAM184A (family with sequence similarity 184 member A)
- HSPH1 (heat shock protein family H (Hsp110) member 1)
- IGHM (immunoglobulin heavy constant mu)
- MELK (maternal embryonic leucine zipper kinase)
- MNAT1 (MNAT1 component of CDK activating kinase)
- NOTCH1 (notch receptor 1)

Down-regulated or lower (2):
ASAP2, LAMB4
